Organism: Homo sapiens
Source: Harmonizome dataset CMAP Signatures of Differentially Expressed Genes for Small Molecules
Set type: small molecule perturbation
Association: gene-small molecule associations by differential expression of gene following small molecule perturbation
Measurement: gene expression by microarray

Increased expression (99):
- GJA8 (gap junction protein alpha 8)
- DENND1C (DENN domain containing 1C)
- TRIM2 (tripartite motif containing 2)
- SDHD (succinate dehydrogenase complex subunit D)
- PIWIL1 (piwi like RNA-mediated gene silencing 1)
- TCL6 (T cell leukemia/lymphoma 6)
- UGT2B15 (UDP glucuronosyltransferase family 2 member B15)
- TLE4 (TLE family member 4, transcriptional corepressor)
- SLCO2A1 (solute carrier organic anion transporter family member 2A1)
- ADAM22 (ADAM metallopeptidase domain 22)
- CCR4 (C-C motif chemokine receptor 4)
- GABRQ (gamma-aminobutyric acid type A receptor subunit theta)
- TJP3 (tight junction protein 3)
- ADGB (androglobin)
- GREB1L (GREB1 like retinoic acid receptor coactivator)
- CCL21 (C-C motif chemokine ligand 21)
- TTC12 (tetratricopeptide repeat domain 12)
- CACNG1 (calcium voltage-gated channel auxiliary subunit gamma 1)
- GRIK3 (glutamate ionotropic receptor kainate type subunit 3)
- SGCD (sarcoglycan delta)
- DNALI1 (dynein axonemal light intermediate chain 1)
- ZSCAN12 (zinc finger and SCAN domain containing 12)
- NPR1 (natriuretic peptide receptor 1)
- ANGPT4 (angiopoietin 4)
- CNOT3 (CCR4-NOT transcription complex subunit 3)
- ZFP36L2 (ZFP36 like 2 zinc finger CCCH-type)
- LZTS1 (leucine zipper tumor suppressor 1)
- SLC17A2 (solute carrier family 17 member 2)
- SEMA3B (semaphorin 3B)
- SCGB2A1 (secretoglobin family 2A member 1)
- MAU2 (MAU2 sister chromatid cohesion factor)
- APBB1IP (amyloid beta precursor protein binding family B member 1 interacting protein)
- PLVAP (plasmalemma vesicle associated protein)
- ZZEF1 (zinc finger ZZ-type and EF-hand domain containing 1)
- CRH (corticotropin releasing hormone)
- GLI2 (GLI family zinc finger 2)
- UNC93B1 (unc-93B1 regulator of TLR signaling)
- TFAP2C (transcription factor AP-2 gamma)
- FGA (fibrinogen alpha chain)
- CCL24 (C-C motif chemokine ligand 24)
- SRPX2 (sushi repeat containing protein X-linked 2)
- ADRB1 (adrenoceptor beta 1)
- SATB2 (SATB homeobox 2)
- MFAP5 (microfibril associated protein 5)
- BMP7 (bone morphogenetic protein 7)
- RGS16 (regulator of G protein signaling 16)
- SPAG8 (sperm associated antigen 8)
- IQSEC2 (IQ motif and Sec7 domain ArfGEF 2)
- BTBD7 (BTB domain containing 7)
- CXCR2 (C-X-C motif chemokine receptor 2)
- H2AX (H2A.X variant histone)
- ZBTB22 (zinc finger and BTB domain containing 22)
- RBFOX1 (RNA binding fox-1 homolog 1)
- PATJ (PATJ crumbs cell polarity complex component)
- IQCK (IQ motif containing K)
- FOLR1 (folate receptor alpha)
- GRIN1 (glutamate ionotropic receptor NMDA type subunit 1)
- AGXT (alanine--glyoxylate aminotransferase)
- SLC16A6 (solute carrier family 16 member 6)
- DAPK2 (death associated protein kinase 2)
- ACSL5 (acyl-CoA synthetase long chain family member 5)
- PTTG2 (pituitary tumor-transforming 2)
- CPSF1 (cleavage and polyadenylation specific factor 1)
- IL5RA (interleukin 5 receptor subunit alpha)
- FAM30A (family with sequence similarity 30 member A)
- AIRE (autoimmune regulator)
- POU6F1 (POU class 6 homeobox 1)
- ZNRF4 (zinc and ring finger 4)
- PPARD (peroxisome proliferator activated receptor delta)
- PRTN3 (proteinase 3)
- APOE (apolipoprotein E)
- CYP3A4 (cytochrome P450 family 3 subfamily A member 4)
- ERC2-IT1 (ERC2 intronic transcript 1)
- TRAPPC9 (trafficking protein particle complex subunit 9)
- KRTAP5-9 (keratin associated protein 5-9)
- ADRA1A (adrenoceptor alpha 1A)
- CSF1 (colony stimulating factor 1)
- SLA (Src like adaptor)
- OMD (osteomodulin)
- PCYT1B (phosphate cytidylyltransferase 1B, choline)
- KCNJ13 (potassium inwardly rectifying channel subfamily J member 13)
- ZNF385D (zinc finger protein 385D)
- SLC2A2 (solute carrier family 2 member 2)
- SIGLEC8 (sialic acid binding Ig like lectin 8)
- CRHR2 (corticotropin releasing hormone receptor 2)
- MELTF (melanotransferrin)
- OR7E24 (olfactory receptor family 7 subfamily E member 24)
- CPN1 (carboxypeptidase N subunit 1)
- ABCB6 (ATP binding cassette subfamily B member 6 (LAN blood group))
- PYY (peptide YY)
- AQP4 (aquaporin 4)
- POU1F1 (POU class 1 homeobox 1)
- TAS2R3 (taste 2 receptor member 3)
- SCNN1A (sodium channel epithelial 1 subunit alpha)
- LY6G6D (lymphocyte antigen 6 family member G6D)
- AGTR1 (angiotensin II receptor type 1)
- GPX3 (glutathione peroxidase 3)
- LRRK1 (leucine rich repeat kinase 1)
- LYVE1 (lymphatic vessel endothelial hyaluronan receptor 1)

Decreased expression (99):
- MRAS (muscle RAS oncogene homolog)
- IFIT3 (interferon induced protein with tetratricopeptide repeats 3)
- CEP83 (centrosomal protein 83)
- NSUN6 (NOP2/Sun RNA methyltransferase 6)
- PALMD (palmdelphin)
- CLDN11 (claudin 11)
- C8A (complement C8 alpha chain)
- MAPK12 (mitogen-activated protein kinase 12)
- BTF3P11 (basic transcription factor 3 pseudogene 11)
- ZNF286A (zinc finger protein 286A)
- GABBR1 (gamma-aminobutyric acid type B receptor subunit 1)
- CAMKMT (calmodulin-lysine N-methyltransferase)
- RNF126P1 (ring finger protein 126 pseudogene 1)
- PLPPR4 (phospholipid phosphatase related 4)
- BTF3P12 (basic transcription factor 3 pseudogene 12)
- TMEM242 (transmembrane protein 242)
- HERC6 (HECT and RLD domain containing E3 ubiquitin protein ligase family member 6)
- ARL15 (ARF like GTPase 15)
- MANBA (mannosidase beta)
- OR1G1 (olfactory receptor family 1 subfamily G member 1)
- GFOD1 (Gfo/Idh/MocA-like oxidoreductase domain containing 1)
- SPRYD7 (SPRY domain containing 7)
- H3C7 (H3 clustered histone 7)
- KLF3 (KLF transcription factor 3)
- BMP15 (bone morphogenetic protein 15)
- BRINP2 (BMP/retinoic acid inducible neural specific 2)
- LY86 (lymphocyte antigen 86)
- CATSPERZ (catsper channel auxiliary subunit zeta)
- SAMSN1 (SAM domain, SH3 domain and nuclear localization signals 1)
- DDX6 (DEAD-box helicase 6)
- RABEP1 (rabaptin, RAB GTPase binding effector protein 1)
- TNFSF9 (TNF superfamily member 9)
- MRM1 (mitochondrial rRNA methyltransferase 1)
- THNSL1 (threonine synthase like 1)
- ATF7IP2 (activating transcription factor 7 interacting protein 2)
- CSF1R (colony stimulating factor 1 receptor)
- FAM169A (family with sequence similarity 169 member A)
- MFHAS1 (multifunctional ROCO family signaling regulator 1)
- GMPR (guanosine monophosphate reductase)
- PRKAA2 (protein kinase AMP-activated catalytic subunit alpha 2)
- LOC157562
- CADPS2 (calcium dependent secretion activator 2)
- STEAP4 (STEAP4 metalloreductase)
- AFF4 (ALF transcription elongation factor 4)
- KRT86 (keratin 86)
- DNM3 (dynamin 3)
- ADGRF1 (adhesion G protein-coupled receptor F1)
- GTF2I (general transcription factor IIi)
- LIG4 (DNA ligase 4)
- ARHGAP10 (Rho GTPase activating protein 10)
- CEMIP2 (cell migration inducing hyaluronidase 2)
- EXOC6B (exocyst complex component 6B)
- NAG18
- GPATCH2L (G-patch domain containing 2 like)
- ADPRM (ADP-ribose/CDP-alcohol diphosphatase, manganese dependent)
- GID4 (GID complex subunit 4 homolog)
- SNAPC2 (small nuclear RNA activating complex polypeptide 2)
- SLC16A10 (solute carrier family 16 member 10)
- TXLNG (taxilin gamma)
- STAG3L4 (STAG3 cohesin complex component like 4 (pseudogene))
- IKZF5 (IKAROS family zinc finger 5)
- CHRDL1 (chordin like 1)
- NR1H3 (nuclear receptor subfamily 1 group H member 3)
- PLA2G4A (phospholipase A2 group IVA)
- SPIDR (scaffold protein involved in DNA repair)
- SEC14L2 (SEC14 like lipid binding 2)
- CWF19L1 (CWF19 like cell cycle control factor 1)
- CHM (CHM Rab escort protein)
- ATAD5 (ATPase family AAA domain containing 5)
- EML4 (EMAP like 4)
- PAK3 (p21 (RAC1) activated kinase 3)
- BEND5 (BEN domain containing 5)
- CBLIF (cobalamin binding intrinsic factor)
- MMP13 (matrix metallopeptidase 13)
- BNC1 (basonuclin zinc finger protein 1)
- HOXA1 (homeobox A1)
- LOC100286895 (cell division cycle 27 homolog pseudogene)
- PAQR6 (progestin and adipoQ receptor family member 6)
- GMEB1 (glucocorticoid modulatory element binding protein 1)
- PPP4R3B (protein phosphatase 4 regulatory subunit 3B)
- PDE8B (phosphodiesterase 8B)
- TLR2 (toll like receptor 2)
- KANSL1L (KAT8 regulatory NSL complex subunit 1 like)
- IFT54 (intraflagellar transport 54)
- PLEKHA6 (pleckstrin homology domain containing A6)
- ZNF141 (zinc finger protein 141)
- A1CF (APOBEC1 complementation factor)
- TAGLN3 (transgelin 3)
- GLDC (glycine decarboxylase)
- RRAGB (Ras related GTP binding B)
- CSRNP3 (cysteine and serine rich nuclear protein 3)
- CDIPT (CDP-diacylglycerol--inositol 3-phosphatidyltransferase)
- CNNM4 (cyclin and CBS domain divalent metal cation transport mediator 4)
- INCENP (inner centromere protein)
- RUSC2 (RUN and SH3 domain containing 2)
- ZNF492 (zinc finger protein 492)
- FANCC (FA complementation group C)
- PRSS12 (serine protease 12)
- SHROOM2 (shroom family member 2)

Gene set: benzocaine-4224
